Gene set: CRCGN011_HEPG2_24H:D10
Species: Homo sapiens
Database: Harmonizome dataset Carcinogenome Chemical Perturbation Carcinogenicity Signatures
Description: n-vinylpyrrolidone-2 4.95 um perturbation at 24 h in HEPG2 (Carcinogenome)
Set type: small molecule perturbation
Association: gene-small molecule perturbation associations by differential expression of gene following small molecule perturbation
Measurement: gene expression by L1000 assay

Increased expression (30):
- GNAI1 (G protein subunit alpha i1)
- CARMIL1 (capping protein regulator and myosin 1 linker 1)
- TLR4 (toll like receptor 4)
- ST3GAL5 (ST3 beta-galactoside alpha-2,3-sialyltransferase 5)
- PPARG (peroxisome proliferator activated receptor gamma)
- PNKP (polynucleotide kinase 3'-phosphatase)
- AMDHD2 (amidohydrolase domain containing 2)
- CCL2 (C-C motif chemokine ligand 2)
- UBE2A (ubiquitin conjugating enzyme E2 A)
- CDKN1B (cyclin dependent kinase inhibitor 1B)
- ADAT1 (adenosine deaminase tRNA specific 1)
- CHN1 (chimerin 1)
- GARRE1 (granule associated Rac and RHOG effector 1)
- CHEK2 (checkpoint kinase 2)
- KLHL9 (kelch like family member 9)
- MEST (mesoderm specific transcript)
- PHKA1 (phosphorylase kinase regulatory subunit alpha 1)
- SRC (SRC proto-oncogene, non-receptor tyrosine kinase)
- LYN (LYN proto-oncogene, Src family tyrosine kinase)
- MEX3D (mex-3 RNA binding family member D)
- TXNDC5 (thioredoxin domain containing 5)
- PIH1D1 (PIH1 domain containing 1)
- VPS35 (VPS35 retromer complex component)
- WDR3 (WD repeat domain 3)
- CIAO2B (cytosolic iron-sulfur assembly component 2B)
- RRS1 (regulator of ribosome synthesis 1)
- SRMS (src-related kinase lacking C-terminal regulatory tyrosine and N-terminal myristylation sites)
- FNBP1L (formin binding protein 1 like)
- LCMT1 (leucine carboxyl methyltransferase 1)
- ZWILCH (zwilch kinetochore protein)

Decreased expression (19):
ST6GALNAC2, PUF60, LDHD, KDM3A, LAP3, CDC25B, HMGCS1, GNAS, SLC7A5, PKIG, RNF167, SCRIB, SNX11, MAPK13, FIS1, TSKU, MACF1, ITGB1BP1, SPON1
